# BRD-K13390322_AT-7519_MCF7_24_h_1.11_um

Organism: Homo sapiens
Source: Harmonizome dataset LINCS L1000 CMAP Signatures of Differentially Expressed Genes for Small Molecules
Set type: small molecule perturbation
Association: gene-small molecule associations by differential expression of gene following small molecule perturbation
Measurement: gene expression by L1000 assay

Increased expression (117):
- 1060P11.3
- ABCC4 (ATP binding cassette subfamily C member 4 (PEL blood group))
- ADAMDEC1 (ADAM like decysin 1)
- ADD3 (adducin 3)
- ALDH1A3 (aldehyde dehydrogenase 1 family member A3)
- ALDH5A1 (aldehyde dehydrogenase 5 family member A1)
- AMFR (autocrine motility factor receptor)
- ANXA1 (annexin A1)
- ASPH (aspartate beta-hydroxylase)
- AXL (AXL receptor tyrosine kinase)
- AZGP1 (alpha-2-glycoprotein 1, zinc-binding)
- BCHE (butyrylcholinesterase)
- BEX1 (brain expressed X-linked 1)
- BHLHE40 (basic helix-loop-helix family member e40)
- C2CD2 (C2 calcium dependent domain containing 2)
- CALD1 (caldesmon 1)
- CCL20 (C-C motif chemokine ligand 20)
- CCN1 (cellular communication network factor 1)
- CCND2 (cyclin D2)
- CD3D (CD3 delta subunit of T-cell receptor complex)
- CDH3 (cadherin 3)
- CES1 (carboxylesterase 1)
- CFI (complement factor I)
- CHN1 (chimerin 1)
- CIB1 (calcium and integrin binding 1)
- COLEC12 (collectin subfamily member 12)
- CRTAP (cartilage associated protein)
- CS (citrate synthase)
- CSRP2 (cysteine and glycine rich protein 2)
- CSTA (cystatin A)
- CXCL8 (C-X-C motif chemokine ligand 8)
- CXCL9 (C-X-C motif chemokine ligand 9)
- CYBB (cytochrome b-245 beta chain)
- DKK3 (dickkopf Wnt signaling pathway inhibitor 3)
- ECM1 (extracellular matrix protein 1)
- EGFL6 (EGF like domain multiple 6)
- EGR1 (early growth response 1)
- EIF5A (eukaryotic translation initiation factor 5A)
- EMP1 (epithelial membrane protein 1)
- EPHX1 (epoxide hydrolase 1)
- F3 (coagulation factor III, tissue factor)
- FGFR3 (fibroblast growth factor receptor 3)
- FMO2 (flavin containing dimethylaniline monoxygenase 2)
- FOXF1 (forkhead box F1)
- GADD45A (growth arrest and DNA damage inducible alpha)
- GPNMB (glycoprotein nmb)
- GPX1 (glutathione peroxidase 1)
- GSTP1 (glutathione S-transferase pi 1)
- H1-2 (H1.2 linker histone, cluster member)
- HBE1 (hemoglobin subunit epsilon 1)
- HLA-B (major histocompatibility complex, class I, B)
- HLA-C (major histocompatibility complex, class I, C)
- HLA-DPB1 (major histocompatibility complex, class II, DP beta 1)
- HLA-F (major histocompatibility complex, class I, F)
- IGFBP2 (insulin like growth factor binding protein 2)
- IGFBP7 (insulin like growth factor binding protein 7)
- ITM2A (integral membrane protein 2A)
- KCNJ2 (potassium inwardly rectifying channel subfamily J member 2)
- KCNMA1 (potassium calcium-activated channel subfamily M alpha 1)
- LDHB (lactate dehydrogenase B)
- LGALS1 (galectin 1)
- LGALS3BP (galectin 3 binding protein)
- LGMN (legumain)
- LGR5 (leucine rich repeat containing G protein-coupled receptor 5)
- LIMCH1 (LIM and calponin homology domains 1)
- LYN (LYN proto-oncogene, Src family tyrosine kinase)
- MAGEA12 (MAGE family member A12)
- MAGEA3 (MAGE family member A3)
- MAGEA6 (MAGE family member A6)
- MAOA (monoamine oxidase A)
- METRN (meteorin, glial cell differentiation regulator)
- MSN (moesin)
- MXRA7 (matrix remodeling associated 7)
- NDRG1 (N-myc downstream regulated 1)
- NMU (neuromedin U)
- NR4A1 (nuclear receptor subfamily 4 group A member 1)
- NR4A2 (nuclear receptor subfamily 4 group A member 2)
- NTS (neurotensin)
- NUPR1 (nuclear protein 1, transcriptional regulator)
- OLFM4 (olfactomedin 4)
- OPHN1 (oligophrenin 1)
- PAN2 (poly(A) specific ribonuclease subunit PAN2)
- PDE8B (phosphodiesterase 8B)
- PFKM (phosphofructokinase, muscle)
- PHGDH (phosphoglycerate dehydrogenase)
- PILRB (paired immunoglobin like type 2 receptor beta)
- PLS3 (plastin 3)
- PRAME (PRAME nuclear receptor transcriptional regulator)
- PRKAR2B (protein kinase cAMP-dependent type II regulatory subunit beta)
- PSMB8 (proteasome 20S subunit beta 8)
- PSMB9 (proteasome 20S subunit beta 9)
- PTGS1 (prostaglandin-endoperoxide synthase 1)
- RGS5 (regulator of G protein signaling 5)
- SAT1 (spermidine/spermine N1-acetyltransferase 1)
- SCD5 (stearoyl-CoA desaturase 5)
- SERPINA1 (serpin family A member 1)
- SERPINE2 (serpin family E member 2)
- SERPINF1 (serpin family F member 1)
- SLC4A4 (solute carrier family 4 member 4)
- SMYD3 (SET and MYND domain containing 3)
- SNAP25 (synaptosome associated protein 25)
- SORD (sorbitol dehydrogenase)
- SPARC (secreted protein acidic and cysteine rich)
- SRSF6 (serine and arginine rich splicing factor 6)
- STC1 (stanniocalcin 1)
- STEAP1 (STEAP family member 1)
- TARBP1 (tRNA guanosine 2 -O-methyltransferase TARBP1)
- TBC1D9B (TBC1 domain family member 9B)
- TSPAN1 (tetraspanin 1)
- TSPAN7 (tetraspanin 7)
- TUSC3 (tumor suppressor candidate 3)
- UBA7 (ubiquitin like modifier activating enzyme 7)
- UQCR11 (ubiquinol-cytochrome c reductase, complex III subunit XI)
- UQCRQ (ubiquinol-cytochrome c reductase complex III subunit VII)
- VIM (vimentin)
- WLS (Wnt ligand secretion mediator)
- ZDHHC11 (zDHHC palmitoyltransferase 11)

Decreased expression (71):
- ADGRG2 (adhesion G protein-coupled receptor G2)
- ADNP (activity dependent neuroprotector homeobox)
- ARMCX2 (armadillo repeat containing X-linked 2)
- ATF5 (activating transcription factor 5)
- ATMIN (ATM interactor)
- ATP1B1 (ATPase Na+/K+ transporting subunit beta 1)
- AURKA (aurora kinase A)
- BAMBI (BMP and activin membrane bound inhibitor)
- BASP1 (brain abundant membrane attached signal protein 1)
- CALML5 (calmodulin like 5)
- CCNA2 (cyclin A2)
- CCND1 (cyclin D1)
- CCNG2 (cyclin G2)
- CD24 (CD24 molecule)
- CENPA (centromere protein A)
- CREBBP (CREB binding lysine acetyltransferase)
- CSTF1 (cleavage stimulation factor subunit 1)
- DAAM1 (dishevelled associated activator of morphogenesis 1)
- DICER1 (dicer 1, ribonuclease III)
- DKK1 (dickkopf Wnt signaling pathway inhibitor 1)
- DLK1 (delta like non-canonical Notch ligand 1)
- DNAJB1 (DnaJ heat shock protein family (Hsp40) member B1)
- FGFR2 (fibroblast growth factor receptor 2)
- GATA3 (GATA binding protein 3)
- GDI2 (GDP dissociation inhibitor 2)
- H2AX (H2A.X variant histone)
- HOXC6 (homeobox C6)
- HSPA1A (heat shock protein family A (Hsp70) member 1A)
- HSPA8 (heat shock protein family A (Hsp70) member 8)
- HSPH1 (heat shock protein family H (Hsp110) member 1)
- IMPA2 (inositol monophosphatase 2)
- INHBB (inhibin subunit beta B)
- KLHL21 (kelch like family member 21)
- KRT23 (keratin 23)
- KRT7 (keratin 7)
- MAPK6 (mitogen-activated protein kinase 6)
- MARCKS (myristoylated alanine rich protein kinase C substrate)
- MED13 (mediator complex subunit 13)
- MELK (maternal embryonic leucine zipper kinase)
- MREG (melanoregulin)
- NEDD9 (neural precursor cell expressed, developmentally down-regulated 9)
- NET1 (neuroepithelial cell transforming 1)
- NOL11 (nucleolar protein 11)
- NUP62 (nucleoporin 62)
- OPN3 (opsin 3)
- PCM1 (pericentriolar material 1)
- PCNA (proliferating cell nuclear antigen)
- PHF20 (PHD finger protein 20)
- POLE2 (DNA polymerase epsilon 2, accessory subunit)
- PRRC2C (proline rich coiled-coil 2C)
- PUM1 (pumilio RNA binding family member 1)
- QKI (QKI, KH domain containing RNA binding)
- RAE1 (ribonucleic acid export 1)
- SACM1L (SAC1 like phosphatidylinositide phosphatase)
- SLC38A2 (solute carrier family 38 member 2)
- SUV39H1 (SUV39H1 histone lysine methyltransferase)
- TAB2 (TGF-beta activated kinase 1 (MAP3K7) binding protein 2)
- TACSTD2 (tumor associated calcium signal transducer 2)
- TBL1X (transducin beta like 1 X-linked)
- TDG (thymine DNA glycosylase)
- TFAP2C (transcription factor AP-2 gamma)
- TIMM9 (translocase of inner mitochondrial membrane 9)
- TOP2A (DNA topoisomerase II alpha)
- TXLNA (taxilin alpha)
- UBE2C (ubiquitin conjugating enzyme E2 C)
- USP22 (ubiquitin specific peptidase 22)
- USP7 (ubiquitin specific peptidase 7)
- VAPA (VAMP associated protein A)
- WAPL (WAPL cohesin release factor)
- ZFP36L2 (ZFP36 like 2 zinc finger CCCH-type)
- ZNF217 (zinc finger protein 217)
